Gene set: LJP009 A375 24H-regorafenib-10
Species: Homo sapiens
Database: Enrichr library LINCS L1000 Chem Pert
Set type: genes differentially expressed after treatment with a drug or compound
Resource: https://clue.io/

Up-regulated or higher (77):
PHGDH MXRA5 PIR CBS NUPR1 NIPSNAP1 GRB10 PROM1 H1-2 SLC7A11 PYCR1 FBLN1 FOLR1 ADGRE5 BST2 H2BC12L NCF2 MAPT NFIL3 DLK1 NEAT1 ARHGEF2 SST MME DDIT3
SULT1A1 ARMCX2 GFPT1 ASS1 GGA1 NUCB2 SARS1 EFS STC2 GAS6 MARCHF8 TPP1 ATF4 SLC7A7 TP53 FGFR2 STS IGF2BP3 UFM1 ISG15 ITM2A P4HA2 ABHD4 SOCS2 VAT1
LY96 CCPG1 PDCD4 H2BC12 GADD45A KDELR3 RABAC1 CD163 TTC3 RIOK3 PSAT1 CHI3L1 YARS1 CSRP1 DAPK1 ZMAT3 PTGS1 SH3YL1 PJA2 ASNS ABCG2 FTH1 MX1 ATF3 SHMT2
HMOX1 PRSS21

Down-regulated or lower (88):
SPRY2, IGHM, SLC16A3, KIF20A, GNAS, TYRP1, RPS4Y1, SCNN1A, MAGEA3, HEY1, TEX10, LTF, SMAD3, IGL, NREP, THBS1, EFHD2, TUBB4B, NOP16, MAGEA12, TCERG1, GZMB, EPHA3, RFC2, TACSTD2,
HS3ST1, S100A8, CD59, RRM2, GRWD1, TLR4, EPHA2, IGF1R, TGFBR2, PKIA, CEMIP2, DUSP4, CCNA2, S100A10, PHLDA1, TMEM70, SLC16A7, SLCO4A1, DUSP6, LAMB1, HES1, HPRT1, SNRPB, PTPN12, S100A2,
SERPINA1, TIMP3, CTSH, TFPI2, ASPH, EGR3, BIRC5, S100A7, CYP1B1, MRPS2, TM4SF1, TGFBI, MICAL2, SNX10, BNIP3, TF, SRSF2, CEACAM5, EBP, NUAK1, ENC1, ALDH1A3, S100A9, UBE2C, SPOCK2,
FOSL1, AQP3, EGR1, RGS4, TOP2A, ITGB5, DDX3Y, WWTR1, NFIB, CXCL14, IER3, VCAN, CADM1
